GSE244233 1 V 0 QUERCETIN HUMAN
Homo sapiens, Enrichr library RummaGEO DrugPerturbations 2025

Study: GSE244233
Set type: genes differentially expressed after treatment with a drug or compound
Resource: https://rummageo.com/

Up-regulated or higher (1428):
A4GALT, AARS1, AASS, ABCA10, ABCG1, ABHD15, ABHD18, ABI1, ABI2, ABLIM2, ABLIM3, ABTB1, ACSL1, ACTG1, ACTR1B, ACVR1, ACVR2B, ADAMTSL2, ADARB1, ADGRE2, ADGRG6, ADM2, ADPRM, ADRA2C, AFDN,
AGAP3, AGFG1, AGO3, AGO4, AGTPBP1, AHI1, AHR, AIG1, AKAP8L, AKAP9, AKNA, AKR1C1, AKTIP, ALAS1, ALDH3B1, ALDH6A1, ALG3, ALKAL1, AMIGO1, AMIGO2, AMY2B, ANGEL1, ANKIB1, ANKLE2, ANKRA2,
ANKRD13A, ANKRD13D, ANKRD27, ANKRD28, ANKRD37, ANKRD44, ANKRD45, ANKZF1, ANOS1, ANTXR2, AOX1, AP1AR, AP4M1, APBB2, APLF, APOL6, AREG, ARFGAP3, ARG2, ARHGAP28, ARHGAP39, ARHGAP8, ARHGEF16, ARHGEF2, ARIH1,
ARL8A, ARRB2, ASAP2, ASB1, ASNS, ASS1, ATF3, ATF4, ATF5, ATF6, ATG13, ATG14, ATOH8, ATP11B, ATP6V0A2, ATXN1, ATXN3, AUH, AURKC, AXIN1, B3GNT3, BAIAP2L2, BANP, BBC3, BBS2,
BCAR1, BCAR3, BCAS3, BCAS4, BCKDHA, BCL2L13, BCL2L2, BCL3, BCLAF3, BCO2, BDNF, BEND7, BET1L, BHLHA15, BICDL2, BICRAL, BLNK, BMERB1, BMF, BMP6, BNIP1, BNIP3L, BOD1, BRAF, BRD1,
BRD3, BRSK1, BRWD1, BSDC1, BTBD10, BTBD3, BTBD8, BTC, C11orf68, C11orf96, C14orf93, C20orf204, C22orf15, C22orf23, C22orf39, C2CD2L, C2CD5, C2orf42, C5orf24, C6orf136, C6orf89, C8orf82, CA3, CALCOCO2, CAMLG,
CAPN5, CAPN7, CARD10, CARS1, CASC3, CASP4, CBARP, CBX4, CC2D1B, CCDC112, CCDC121, CCDC174, CCDC186, CCDC28A, CCDC9, CCDC91, CCDC92, CCN2, CCNB1IP1, CCNDBP1, CCPG1, CCSER2, CD200R1, CD55, CDC14A,
CDC34, CDC42EP1, CDCA7L, CDK19, CDK9, CDKN2AIP, CDR2, CDT1, CEBPB, CEBPG, CEMIP, CEP104, CEP44, CEP57, CEP63, CEP89, CEP95, CEP97, CFDP1, CHAC1, CHCHD10, CHFR, CHMP1B, CHMP4C, CIMIP2B,
CIRBP, CIRSR, CLASP1, CLDN9, CLIP1, CLIP2, CLK3, CNKSR3, CNNM4, CNPPD1, CNTRL, COA8, COG3, COG4, COG5, COLEC11, COQ5, COQ8A, COX10, COX18, COX19, COXFA4L2, CPNE1, CRABP2, CRAT,
CRCP, CREBRF, CRIM1, CRTC1, CRTC2, CRYGN, CSDC2, CSF1R, CSGALNACT2, CSNK1E, CSNK2A2, CSPP1, CSRNP2, CTDSPL, CTIF, CTNNA2, CTU2, CXCL12, CXCL16, CXorf38, CYP1A1, CYP20A1, CYP2R1, CYTH2, CYTH3,
CZIB, DACT2, DAGLB, DALRD3, DAPK2, DAPK3, DCAF10, DCAF4, DCP1A, DCP1B, DCTN2, DDIT3, DDIT4, DDX19B, DDX50, DDX59, DDX60, DEGS2, DENND10, DENND1A, DENND4A, DENND5A, DENND6B, DEPP1, DEPTOR,
DGKD, DHRS3, DIRAS1, DLGAP4, DLL1, DLL4, DLST, DNAAF9, DNAJA3, DNAJB9, DNAJC25, DOC2B, DOCK4, DOCK7, DOK1, DPF2, DPH2, DPH5, DPY19L3, DRC4, DRD4, DSCAM, DSN1, DUOXA1, DUSP12,
DUSP5, DUSP8, DVL1, DYM, E2F5, EAF1, ECSIT, EDEM1, EEF1AKMT3, EEFSEC, EFL1, EFNA1, EGR1, EIF1, EIF2A, EIF3A, EIF4A2, EIF4B, EIF4EBP1, ELF3, ELF4, ELL2, EMD, EML2, ENAH,
ENDOV, ENO3, EPB41L5, EPC1, EPHA3, EPHB4, EPRS1, EPS15, EPS8L1, EPS8L3, EREG, ERMAP, ERMARD, ERN1, ERO1B, ERRFI1, ESRRA, ESS2, ESYT2, ETF1, ETNK2, ETS2, EVC2, EXOC4, EXOSC5,
EXOSC7, FABP12, FAF1, FAM114A1, FAM124A, FAM161A, FAM161B, FAM168B, FAM177A1, FAM204A, FAM220A, FANCE, FANCF, FBLIM1, FBRSL1, FBXL20, FBXO17, FBXO25, FBXO31, FBXO32, FBXO34, FBXO38, FBXO42, FBXO46, FBXO6,
FBXW4, FBXW5, FBXW7, FGD4, FGF13, FGF21, FHIP2A, FICD, FILIP1L, FLAD1, FLOT1, FLVCR2, FMNL2, FNBP1, FNBP1L, FNBP4, FOXA3, FOXC1, FOXJ3, FOXK2, FOXO3, FOXP1, FRA10AC1, FRAT1, FRMD3,
FUT1, FUT5, FYCO1, FYN, GAB2, GABARAPL1, GABPB2, GAD1, GADD45A, GADD45B, GAL3ST1, GALK2, GALNT8, GAREM1, GARRE1, GARS1, GATAD1, GCAT, GCC2, GCLC, GCNA, GDF15, GFER, GFI1, GFPT1,
GGPS1, GGTA1, GID4, GIT1, GK, GLDN, GLUL, GNA13, GNAZ, GNE, GOLGA2, GOLGA6B, GOLGA8B, GOLGA8S, GOLPH3L, GOPC, GPAT3, GPBP1L1, GPCPD1, GPHN, GPHRA, GPR108, GPR146, GPR157, GPR35,
GPSM1, GPT, GPT2, GRAMD1A, GRB10, GRB7, GRK2, GRK5, GSDMB, GSDME, GSTZ1, GTF2IRD1, GTF2IRD2B, GTF3C3, GTPBP2, H1-0, H1-10, H1-2, H2AC25, H2AC6, HABP4, HAL, HAPLN2, HBEGF, HBP1,
HCFC2, HDAC11, HDAC4, HDAC5, HEATR6, HECA, HERC4, HERPUD1, HERPUD2, HEY1, HGS, HID1, HINFP, HKDC1, HMGN4, HNF4G, HOOK2, HPS4, HRK, HROB, HS3ST6, HSCB, HSF1, HSPA13, HSPA6,
HSPA9, HSPBAP1, HTR6, HYI, IBTK, ID4, IDNK, IDUA, IER5L, IFRD1, IGF2BP2, IGFBP1, IKBKB, IKZF5, IL12A, IL15RA, IL18, IMPDH2, INAFM1, ING4, INHBE, INKA1, INPP1, INPP5B, INPP5K,
INTS10, INTS12, INTS15, IP6K3, IPO7, IRAK2, IRAK4, IRF1, IRF2BP2, IRF2BPL, IRF5, IRF7, IRS2, ISG20, ISL2, ITPKC, ITPRIPL2, IVNS1ABP, JADE1, JAG1, JDP2, JMY, JOSD1, JRKL, JUND,
KAT5, KAT7, KCMF1, KCNT2, KCTD1, KCTD18, KCTD7, KDM3A, KDM6A, KDM7A, KDSR, KHDRBS3, KIAA1958, KICS2, KIF21B, KIF27, KIF3A, KIFC3, KIZ, KLB, KLC4, KLF11, KLF12, KLF16, KLF2,
KLF4, KLF6, KLHDC2, KLHDC7B, KLHL24, KLHL31, KLHL42, KLK14, KMT5C, KNDC1, KRABD1, KRT17, KRT7, KRT80, KRT86, L3MBTL4, LAD1, LAMP3, LARP1B, LARP6, LARS1, LASP1NB, LCMT1, LEMD2, LEPROT,
LETMD1, LHFPL6, LHPP, LIAS, LIMCH1, LIN7B, LMBR1L, LMCD1, LMNTD2, LOC102724428, LONP1, LONP2, LONRF1, LONRF2, LPAR3, LPCAT4, LPIN1, LPXN, LRCH4, LRIG3, LRRC2, LRRC41, LRRC75B, LRRC8D, LRRFIP2,
LTA4H, LTAP1, LURAP1L, LYNX1-SLURP2, MACIR, MACO1, MACROD1, MAF1, MAFF, MAFG, MAFK, MAK16, MAMSTR, MANBA, MAP1B, MAP1LC3B, MAP2K5, MAP2K7, MAP3K10, MAP3K7CL, MAP7, MAPK7, MARCHF6, MARF1, MARK3,
MARS1, MARVELD3, MASP1, MAX, MBNL2, MBTD1, MDM4, MEAF6, MED15, MEF2B, MEF2D, METAP2, METRNL, METTL25B, METTL2A, METTL8, MEX3B, MEX3C, MEX3D, MFSD6, MIA3, MIB1, MICALL1, MIER2, MIGA1,
MIIP, MISP, MKRN1, MKRN2, MLLT10, MMAA, MMAB, MMACHC, MMP1, MMP17, MMS19, MND1, MNT, MOB2, MOB3A, MOCOS, MOSPD2, MPPED2, MPST, MRGBP, MRPS2, MSANTD3, MSANTD3-TMEFF1, MSMP, MTA1,
MTHFD1L, MTHFD2, MTMR2, MTUS1, MUTYH, MXI1, MYADM, MYC, MYCL, MYMK, MYO9A, MYZAP, N4BP2L1, NAB2, NABP1, NAMPT, NBPF15, NBR1, NCK2, NDEL1, NDRG1, NDUFAF6, NEBL, NEDD4L, NEK7,
NELFA, NFATC4, NFIL3, NFKBIL1, NFX1, NFXL1, NIBAN2, NIPSNAP1, NLE1, NLN, NLRP4, NMD3, NMNAT1, NOA1, NOB1, NOL3, NOL4L, NOL8, NOM1, NOP53, NPC1, NPHP3, NPPB, NPR1, NR1D1,
NR1D2, NR1H2, NR3C2, NR4A1, NR5A2, NRCAM, NRP2, NSRP1, NT5DC3, NTAN1, NTN4, NUAK2, NUMBL, NUP88, NUPR1, NXN, NYAP1, OAT, OCEL1, OCLN, OGFR, OLFM2, OPRL1, OPTN, OSBP,
OSBPL1A, OSBPL2, OSBPL6, OSER1, OSGIN1, OTUD1, OVGP1, OXR1, PAAF1, PABIR3, PABPC4, PALLD, PALM, PAQR7, PARD3, PAWR, PAX6, PAXBP1, PBXIP1, PCBP1, PCBP2, PCCA, PCDH1, PCED1B, PCGF2,
PCGF6, PCID2, PCIF1, PCK2, PCMTD1, PCNX4, PDCD2L, PDCD7, PDE8A, PDE9A, PDLIM3, PDLIM5, PEDS1, PELI2, PELP1, PER1, PEX14, PEX16, PGLS, PGM2L1, PHC2, PHC3, PHF1, PHF21A, PHLDB3,
PIGA, PIGV, PIM3, PINK1, PIP4P2, PITPNM1, PIWIL4, PJA2, PLAG1, PLAUR, PLCD3, PLEKHA3, PLEKHA5, PLEKHA8, PLEKHG3, PLEKHG5, PLEKHG6, PLEKHH2, PLEKHH3, PLEKHM2, PLEKHN1, PLK3, PLPP5, PMM1, PNKP,
PNPLA2, PNPLA8, POLL, POLR1D, POLR3C, POLR3D, POLR3E, PPDPF, PPFIA1, PPM1E, PPM1L, PPP1R13L, PPP1R15A, PPP1R16A, PPP1R18, PPP1R21, PPP1R36, PPP1R3E, PPP1R3G, PPP2R3B, PPP3CA, PRAMEF1, PRDM16, PRDM4, PRKAB2,
PRKAG1, PRKCD, PRKCI, PRMT3, PRNP, PROSER2, PRPF38B, PRPH2, PRPSAP1, PRR5, PRTG, PTBP1, PTCD2, PTPN21, PTPN3, PTPRCAP, PTPRH, PTPRK, PUM1, PUS3, PVR, PWWP2A, PWWP2B, PXDC1, PXK,
PYCR1, PYY, R3HDM2, R3HDM4, RAB33B, RAB37, RAB3IL1, RAB40C, RAB4B, RABGEF1, RAD23A, RAD50, RAD52, RANBP9, RAP1GAP, RAP1GAP2, RAPGEF4, RASA4B, RASD1, RASEF, RASGRF2, RASIP1, RB1CC1, RBBP8, RBCK1,
RBL1, RBM24, RBM39, RBM44, RCBTB1, RCOR3, RDH10, RELB, REPS1, RETREG2, REXO5, RFLNA, RFX3, RGPD8, RGS10, RGS20, RHBDD2, RHOT1, RHOU, RICTOR, RILPL1, RIMKLB, RIN1, RIOX2, RMC1,
RMND1, RMP24, RNASEH2A, RNF122, RNF126, RNF146, RNF187, RNF19B, RNF212B, RNF214, RNF217, RNF24, RNF31, RNF38, RNF41, RNF7, RORA, RORC, RP9, RPAIN, RPL12, RPL3, RPP25L, RPRD1A, RPS6KA5,
RPS9, RRAS2, RSPH3, RTN4R, RUFY1, RUFY2, RUMY3, RUNX1, RUSF1, RWDD2B, RXRB, S100A14, S100P, SAMD11, SAMD8, SARS1, SAXO4, SBF2, SBK2, SBSN, SCAI, SCAPER, SCYL1, SDCCAG8, SEC24B,
SEMA3B, SEMA3G, SEMA4B, SENP7, SEPSECS, SEPTIN14, SERAC1, SERINC1, SERINC3, SERPINE1, SESN2, SETD6, SETD9, SETDB1, SFR1, SFSWAP, SGCB, SGF29, SH2B3, SH2D3A, SH2D5, SH3BP2, SH3GL1, SH3RF1, SHB,
SHC2, SHISA5, SHMT2, SHROOM1, SIAH1, SIAH2, SIGIRR, SIRT1, SIRT5, SLC12A4, SLC15A4, SLC19A2, SLC1A5, SLC20A1, SLC20A2, SLC22A15, SLC25A25, SLC25A36, SLC25A38, SLC25A42, SLC25A6, SLC29A1, SLC29A2, SLC29A3, SLC2A4,
SLC2A5, SLC33A1, SLC38A1, SLC38A2, SLC38A3, SLC38A4, SLC39A10, SLC39A6, SLC3A2, SLC41A3, SLC43A1, SLC6A15, SLC7A11, SLC7A2, SLC9B2, SLFN5, SMAD1, SMAD2, SMAD7, SMAD9, SMAP1, SMARCB1, SMIM14, SMIM29, SMIM32,
SMOX, SMTN, SMURF1, SMURF2, SNAPC2, SNAPC3, SNORC, SNX15, SNX30, SNX9, SORBS2, SORL1, SOS2, SP100, SPAG9, SPECC1, SPIRE1, SPIRE2, SPOPL, SPRYD3, SPSB1, SPSB2, SPSB3, SQSTM1, SREBF2,
SRPK2, SRR, SRSF4, SRXN1, SSBP2, ST3GAL3, STAT5A, STAT5B, STBD1, STC1, STC2, STK17A, STK24, STK39, STOML1, STRN4, STX18, STX1A, STX2, STX5, STYXL1, SUCO, SULT1C4, SUMF2, SUPT20H,
SWT1, SYBU, SYCP2L, SYF2, SYNE3, SYNGAP1, SYNGR3, SYT12, SYTL1, TADA2B, TAF1D, TAF4, TAGAP, TANC2, TAOK3, TARS1, TATDN3, TAX1BP1, TBC1D17, TBC1D22B, TBC1D25, TBC1D30, TBC1D31, TBCEL, TBCK,
TBL2, TBX15, TBX19, TBX2, TBX3, TBX4, TCAIM, TCEANC2, TCF12, TCF7L1, TCP11L1, TCP11L2, TEPSIN, TERF2IP, TES, TESK1, TFAP4, TFCP2L1, TFEB, TFPI, TGFB1, TGFBI, TGIF1, TGIF2, THAP2,
THAP6, THOC6, THRB, TIGD5, TINF2, TIPARP, TKT, TLCD5, TLE1, TMA16, TMC4, TMC7, TMED7-TICAM2, TMEM116, TMEM131L, TMEM140, TMEM150B, TMEM167B, TMEM169, TMEM170A, TMEM186, TMEM187, TMEM192, TMEM260, TMEM31,
TMEM39A, TMEM40, TMEM42, TMEM45B, TMEM65, TMEM68, TMEM86A, TMEM87A, TMEM87B, TNFRSF10B, TNFRSF11A, TNFRSF1A, TNFRSF21, TNFSF13B, TNFSF4, TNIP1, TNKS, TOM1, TOM1L1, TOP1MT, TOX3, TP53I13, TPRN, TPST1, TPST2,
TRAF7, TRAPPC11, TRIB3, TRIM11, TRIM16, TRIM39, TRIM4, TRIM47, TRIM65, TRIM8, TRIP10, TRPT1, TRPV4, TSC22D3, TSEN15, TSG101, TSHZ2, TSKU, TSNARE1, TSSK6, TTC17, TTC4, TTC7B, TUBB2B, TUBE1,
TUBG2, TUFT1, TULP3, TXNRD1, UACA, UBALD1, UBALD2, UBE2QL1, UBE2R2, UBIAD1, UBL4A, UBOX5, UBXN1, UBXN6, UCK2, UCN3, UFL1, UFSP2, UGDH, UIMC1, ULK1, UNC13D, UNC5B, USO1, USP25,
USP28, USP3, USP43, UTP25, UVRAG, VASP, VDAC2, VEGFA, VGLL3, VIM, VIPAS39, VLDLR, VPS26C, VPS37A, VPS37D, VSIG2, WAC, WARS1, WASF3, WBP2, WDR13, WDR25, WDR31, WDR45, WDR48,
WDR59, WDR5B, WDR74, WDR75, WEE1, WHAMM, WIPI1, WIPI2, WNT11, WSB1, WWC2, WWC3, XIAP, XPOT, XRCC1, YARS1, YBX3, YES1, YJU2B, YPEL1, YPEL2, YPEL5, YRDC, YTHDC1, YY1AP1,
ZBTB10, ZBTB22, ZBTB35, ZBTB38, ZC3H10, ZC3H14, ZC3H6, ZCCHC24, ZCCHC4, ZCCHC7, ZCCHC8, ZDHHC18, ZDHHC2, ZDHHC9, ZEB1, ZER1, ZFAND1, ZFAND2A, ZFAND2B, ZFAND3, ZFP36, ZFP36L1, ZFP36L2, ZFP69B, ZFP90,
ZFPM1, ZFR, ZFYVE1, ZHX2, ZIC2, ZMYND15, ZMYND19, ZNF143, ZNF181, ZNF197, ZNF205, ZNF213, ZNF23, ZNF250, ZNF251, ZNF274, ZNF277, ZNF280C, ZNF280D, ZNF296, ZNF300, ZNF333, ZNF33A, ZNF33B, ZNF354A,
ZNF397, ZNF419, ZNF423, ZNF425, ZNF449, ZNF451, ZNF473, ZNF48, ZNF496, ZNF501, ZNF502, ZNF507, ZNF513, ZNF517, ZNF524, ZNF558, ZNF561, ZNF579, ZNF580, ZNF581, ZNF596, ZNF598, ZNF623, ZNF626, ZNF628,
ZNF639, ZNF641, ZNF667, ZNF696, ZNF732, ZNF74, ZNF768, ZNF773, ZNF775, ZNF777, ZNF83, ZNF84, ZNF846, ZNF853, ZNF862, ZNF875, ZNG1C, ZNG1F, ZNRF1, ZPR1, ZRANB1, ZSCAN9, ZSWIM4, ZSWIM6, ZSWIM9,
ZXDB, ZYG11A, ZYX

Down-regulated or lower (1404):
PRKAR1B, TPX2, PITPNA, PCDH9, SRRT, TOP2A, CDKN2C, PGLYRP2, SLC22A16, RBM4, MRAS, TGFBR2, AXIN2, SHMT1, TTR, SHQ1, FKRP, ADAMTS9, DPF3, RAB15, SPAG5, CALM1, GSTM4, SIRPA, ERICH3,
XXYLT1, FIGN, PANX1, SLC6A19, SLC2A3, PIF1, USB1, HSPA2, HMOX2, ANXA11, ZNF107, MFAP3, ZNF286A, RPS6KB2, C2CD4D, SAMHD1, SKIC2, MINDY4, CACYBP, TCTN2, PLPPR2, MGAT5, BIN1, PRR11, RBMXL1,
ITGAV, KIF23, RELT, SERINC5, ALDH8A1, B4GALT5, SLC23A1, PGAM5, GLTP, DSEL, CCDC80, TFDP1, ZWINT, ICAM1, SGK1, PAF1, SOX2, NECTIN2, MCM7, DROSHA, EPHA5, TMEM14B, TCF19, KLHDC3, MCHR1,
PDE3B, ITM2C, ZCCHC17, PPP2R5D, PPP2R1B, RNASEH2C, CHST9, SON, ITPRIPL1, MRPL23, EIF5AL1, SLC25A23, MAP3K11, EIF4E2, POLR3A, ATF7IP, TSPYL4, C2CD4C, MMACHC, IGF2, CHMP1A, GNPDA1, ARHGEF26, AP1G1, PIK3AP1,
SEC14L3, WFS1, IGFALS, PRPF19, SMOC1, RAB42, ARL15, DENND2B, LMO7, AK4, SMAP2, CCDC142, CORO1A, CSF1, HNRNPU, MRPL30, ZNF551, PSMD2, SACK1H, BUB1B-PAK6, SYNJ2BP, MESD, CLSPN, MACROH2A2, PHTF1,
VCP, SLC26A3, NAPEPLD, ZFHX4, E2F2, BRI3BP, C1S, CRKL, ARMC7, FOXRED2, DPP3, DPP9, DNAJB7, SH3BP5L, NUP205, PPFIBP2, SLC19A3, NQO2, C1orf115, HPS5, POGLUT3, EYA3, PIK3R1, TRIM5, PCDHB16,
CLCN2, HNRNPM, KIF2C, SGK3, RIC8B, ADD1, PRDM2, SERPINB9, SERPINH1, KIAA1217, PROC, BIRC5, HARS1, ZSCAN25, SLC26A1, FAM111A, SHISAL2A, ARHGAP45, ENTPD7, DAB2, HMGXB3, PRSS23, DNAJC5, PWWP3A, FRRS1L,
GIPC1, ZNF689, KIF11, SEL1L3, MAP7D2, TBC1D4, LARGE1, CDH6, SIPA1, FUT4, NEURL1B, NACC2, BAALC, CCNF, ANAPC1, THOP1, ACTR3C, WWP2, RNF26, SAA4, ANKS4B, RNASE3, MYO7A, KIFC1, UBB,
ISG20L2, HSPG2, MAB21L4, CLDN24, PPP1R37, STXBP6, CALM3, IFT25, MAP1S, STS, CCNE1, SMARCD2, FNDC5, ERCC2, CDPF1, COPS7B, ATAD5, PCDHGA11, MBL2, GSTT2B, TAB3, COX7B, TLNRD1, UQCC5, GNA12,
CALCR, DDX27, ACKR4, GINS2, TOMM5, MAPKAPK3, PCTP, SRSF6, SLC61A1, PPP1R3B, SLCO4C1, CDC50B, TRMU, CDKL5, ADAM19, ITGA4, B4GALNT1, OSR2, TIPE3, MOGS, PROS1, HOXA5, ZNF511, PROM1, PBK,
PIN4, AGMO, APOB, RASSF4, TNFAIP3, IL17RB, CAVIN2, AGRN, CDCA8, PKP2, MCM4, LTBP3, MPV17L, HSD3B7, TUBA1B, CUX2, ANKRD42, NT5C2, CDC7, ZPLD1, GPRC5B, FOXM1, CRACR2A, POLD1, GAS2,
NEK6, UBE2G2, NDUFC1, ALYREF, PALM2AKAP2, WDR77, NICOL1, CTSH, UQCC3, ULK4, CENPW, SACK1D, NCAPD3, KLHL13, OTOGL, SEMA6B, STRIP2, ASIC1, STIMATE, FKBP5, BHMT2, CLN3, LDOC1, EFTUD2, FAM111B,
MYOF, SLC25A45, SSBP1, TGFBRAP1, FANCC, GTF2I, DHX38, GANAB, YWHAG, CDC20, HMX2, HSPA4L, HOMER1, ZNF772, FLVCR1, TPCN2, NUFIP2, TMEM38A, CDC25A, SOWAHB, DNAJB1, TRIM6-TRIM34, DBF4B, E2F7, COA1,
GALNT10, ABCB4, QRFP, FTSJ3, LRPAP1, FAM89A, HNRNPH1, G3BP1, FRMD6, PPP1R3C, CHST12, ZNF10, TRIM71, TPGS2, DNAAF5, AP1S1, TCHP, TCF7, GPAM, ZC3H12A, SLCO1B1, CUL3, ZNF618, TMEM97, CGNL1,
ANKRD44, CNOT9, FASTKD5, ITGA7, NUP62CL, GPATCH4, FAM151A, CLCN4, ZNF530, SYCE1, JAG2, IL27RA, PIGW, RNASE7, LMNB2, ZNF281, SGTA, MAT1A, IPO8, BAG5, PSME3, ZNF668, SLC35G1, TMEM144, SPAM1,
TIMP2, MXRA7, IVD, SESN3, EIF4H, PHF19, CTXND1, SAFB, C19orf47, SARDH, PPHLN1, OBSL1, ADCY8, TNFRSF10D, CROT, CCDC97, HYCC1, MRI1, NACC1, KHK, ZDHHC3, ANAPC7, PTPN1, NCOA5, SPCS3,
ABCD1, TRA2B, CXCL5, SLC38A3, MTA2, ZNF488, CYBA, TNIK, MECOM, ZHX3, TSPAN9, IFNAR2, SENP3, AMPH, PXMP2, CTPS1, NCDN, SLC39A9, TACC3, ALDH5A1, POLA2, DIAPH1, HABP2, ZIK1, SPRY1,
TGM2, SNIP1, TEX2, NFKBIZ, KLHL25, NDUFA13, SLC5A3, GNPTAB, CDK6, ADNP2, OR2I1, FIGNL1, BAMBI, ALKBH5, PSMD11, USP40, RILPL2, B4GAT1, TMEM158, HOXA1, HAVCR1, PI4KB, CYP7B1, LPCAT1, CSRP2,
NIPAL2, TCTA, CFHR1, DLGAP5, ZNF326, PDK3, ZSCAN5A, EDN1, ARHGEF10, FMC1-LUC7L2, MAP3K6, MLF2, ADAM22, NFYA, LINS1, PARPBP, EPM2AIP1, DMRT1, GALNT15, PAK4, TTPAL, PROX1, REEP2, RABEP2, SGO2,
SLC15A1, RGS3, SMPDL3B, JCAD, MREG, FNIP2, GPRIN1, BRME1, FUS, PPP5C, KIF14, MARCKSL1, CENPI, TOP1, UBTF, TSPAN17, KRT222, HCCS, UHRF1, CXCR4, WDR6, DGCR8, ZNF556, MYL9, HSPBP1,
EFNB2, MOV10, PRKX, SERPIND1, CDKN3, UBE2L3, CXCL6, NPPC, RFLNB, GFI1B, XTBD1, ATPSCKMT, AREL1, ENC1, INTS1, NDUFAF8, H2AC11, UBD, SYDE1, GYG2, CCP110, SORBS3, CAND2, ADGRV1, THSD7A,
TSPAN8, EWSR1, ABCA2, SHPK, MRPS11, SAFB2, CABIN1, EFHD2, USP18, NOMO1, AGPAT3, TMT1B, TM7SF3, PIMREG, OTX1, ARMH3, GINS4, RRP7A, CSTPP1, MCCC2, TMEM184B, SLC5A6, NAA40, MYBL2, MAGIX,
PPY, EDC4, SGSM3, FSCN1, PAQR9, MTARC1, RANBP1, FKBP9, TMPRSS6, DCUN1D3, LRCH3, CTDP1, ANP32E, ENO1, DNAJA1, GALNT12, MCM8, NR2F6, CCDC137, ZNF629, EXTL3, BAAT, SPTLC3, POLR1G, CRIPTO,
ASF1B, DHFR, TUBB4B, PDZK1, GMPPB, GYS1, CRYBG1, KIF20A, TLR8, DGCR2, LCA5, MLEC, TNFAIP2, POLR2L, LAMC1, TSPYL1, DMD, OTUB2, LRRN4, AOPEP, ZBED1, PSPH, CCND1, KCTD10, NPTN,
APLN, RC3H1, ALDH1B1, FAM8A1, FKBP4, VOPP1, RAPGEF6, ERVMER34-1, CLEC16A, ERAS, ZC3HAV1, USP5, GSK3B, NAT8, APBA2, EGLN3, MCM3, MANEAL, SERPINA7, ZNF714, SHC1, PRELID2, LYPD1, GLCCI1, NME4,
ATP6V0E2, ESPL1, C1QL4, ADAP1, ALAD, PRMT2IP, UGT2B11, CASP2, ALDH4A1, TMOD4, TATDN2, CCNB2, AARS2, ZNF45, CD276, MON1B, FABP5, MAPKAP1, PXMP4, CYB561, PNKD, CXCL8, CLPTM1, P2RY1, PARP10,
RFX5, ARMC9, RFWD3, UNC45A, LPGAT1, ERBB4, IGSF10, ITGB5, NT5E, HDAC8, FAM219A, ATP2A2, LRP6, DPEP3, ATP13A2, SUPT16H, DDX42, ZNF544, L3MBTL2, P4HB, CEP295, LPIN3, PPME1, SOX6, TGFB3,
CALR, ALS2, CD59, ATXN7L3B, CLSTN1, GBA1, CARS2, POLA1, PRDM15, DAXX, HSPH1, FBXW2, GDF11, SLC29A4, COX20, RAD51D, SLIRP, PSMD3, GPC1, SLC25A44, RRM2, RBM15, HNRNPA2B1, PCDH17, SLC43A2,
BEND3, FMO1, AJM1, SLC22A9, GRWD1, CCDC69, ERCC6L, DYNLL2, SLC5A5, FBXO10, CHPF2, CCDC163, IQUB, SLITRK5, SLC2A6, LTBP1, CDH12, HSPA8, UBA1, NFKBIE, TRIM41, MEIS2, PRR15L, NAA60, TOPORS,
CCNB1, PLXDC2, TEX261, FAF2, PMEPA1, MAP2K6, PSMD12, NOMO2, LIMK1, HGD, EDAR, TRIM26, SRSF1, TICRR, MFSD12, PTPRA, SMARCD1, MALT1, UBAP2L, ADGRL2, PLOD1, RPRD1B, DDAH1, EDRF1, SLC19A1,
STIP1, MED24, EXOG, CREB3L2, RAB29, SIX2, MTHFD1, EHBP1L1, SUOX, SEPTIN6, GM2A, UXT, RCC1L, CHODL, MORN2, SFPQ, ZNF672, FLOT2, EI24, CYB561A3, MYH10, CCDC88A, DCPS, NT5DC2, PTGFRN,
CTTN, DNASE1L2, RBM8A, LIPH, LRIG1, THBS1, BTN2A2, EBF1, CXXC1, PRKDC, ATP5IF1, IL22RA1, GGCX, TLE5, NIPAL1, NUDC, ITGA5, PARP1, NSUN2, FZD4, TRIM25, UBE2N, KIF24, PCYT1A, ATAD3A,
ZNF385A, IMPDH1, SLC39A8, U2AF1, ATP2B4, SEPTIN8, DARS2, AGPAT1, LIN28A, PRKCA, EPB41L2, SNN, RTEL1, EFEMP1, SLC9A4, ERH, ZNF483, CEMIP2, CDC42, UHMK1, ESYT1, PYGO2, SLC45A3, RCAN1, KAT2A,
ATP5F1E, CADM4, COL8A2, RAB8A, HEXIM1, SPRING1, TGFB2, ADH6, SKAP2, GLYCTK, RGS2, GPR39, PDAP1, CYB5R3, SORT1, CD83, LMNB1, F5, ADORA2A, NFKB1, AKAP8, AP2A1, FGD3, H2AZ2, GCNT2,
PMPCA, JAM2, DFFB, PKM, LGR5, ZNF552, DOK3, SLC31A2, CHTF8, PCYOX1, TRIP11, SPC24, PRPF3, GAD2, LRRC8A, FEN1, CCDC34, FBXL19, DYNLL1, TP53BP1, MEGF9, KIF9, CYB5A, ASCL1, EFCAB14,
PLCB3, DBI, LMTK1, NUP50, CENPL, TMEM132A, PPM1H, MYOZ2, ATP5MK, MRPL35, SSTR2, CDIP1, CDH24, SLC6A8, ABHD14A, STARD13, RPS27L, SSTR1, SPTSSB, POLDIP2, ADAR, ATP5MF, SOX9, CCND3, MOGAT2,
PAQR4, PFKFB3, SALL1, CACNA1G, LDHA, CD2BP2, SLC41A1, SCGB1D1, PCYT2, POLR2E, AHSA1, TOP3A, EIF4EBP2, TPD52L2, AP5S1, RBM14-RBM4, NCALD, COL18A1, SH2B1, BAG3, RNF4, IGDCC3, WSCD1, IMMP1L, MAN1A2,
AURKA, PAPSS2, SRSF3, SLC35A4, GTPBP8, ALG8, RBBP7, CFAP410, SPMIP11, ZNF417, ST6GAL1, COQ3, UBP1, RARB, RBM4B, EIF1AD, MED12L, KHSRP, ESCO2, LARS2, FASTKD1, SMOX, ZMYM3, AP5M1, EME2,
PRCC, CASTOR2, RCC1, ZCCHC2, INCENP, NDUFS6, POMGNT1, GATA4, NRP1, ANO7, COLGALT1, PYDC1, TOMM40, LMBR1, CSTF2, DHX9, NFIB, ZNF317, POLK, CHML, DNAJC22, SMG5, COCH, PELI3, SLC7A6,
OSBPL3, SURF4, ARHGEF18, ANAPC15, NES, SYMPK, PDXK, ENAM, LSM3, SF1, GNAL, EVI5L, C11orf98, EXTL2, ABHD8, CCHCR1, PEG10, C11orf24, CYREN, ZNF789, GRID2, SEC61A1, CKS2, WDR38, BRIP1,
CCDC154, SP8, ADIPOR2, IKZF2, DBNL, RUVBL1, PITPNM3, SLC6A14, EGLN2, NAT10, PRRT1B, E2F8, RABL6, ATPAF2, RBM12, PCDH20, SUV39H1, ACOX3, ABCB1, FUBP1, LAMA5, KCNH8, PPP6R2, EIF4G1, MYD88,
NMT1, PLK2, SZRD1, ASPM, OGFOD3, MYORG, DDC, UROS, PDCD11, AKAP5, TACR1, OPA3, GTSE1, VPS18, SOD2, RNF121, GEMIN4, ACADSB, GLE1, IL20RA, PON2, CFAP44, BIRC3, ARHGAP9, SLC16A3,
TMT1A, DCAF6, MBOAT7, EBLN2, ASPH, CACNG4, DNAJC11, ALOXE3, DICER1, TARBP2, PGAM4, NADSYN1, MTTP, SEMA4F, FER1L6, POLGARF, VIL1, KITLG, SEPTIN11, HMGN3, JMJD8, ISM1, KCNJ3, MICB, HSPA1B,
DLX4, MKI67, MCC, CANT1, PALMD, WASHC5, STXBP4, HJV, AIFM1, TELO2, SERPINA10, SYT12, FARSA, AP1B1, CENPO, FABP1, SORD, DDX23, WFIKKN2, PIKFYVE, RPS6KA4, BANK1, MEF2C, UTP20, CHADL,
ABCC2, EPHA7, DDX46, TMEM37, MXD4, GATAD2A, ANAPC2, DENND2C, H2AZ1, GJA1, ARMC6, RNF145, PLK1, GPER1, PTPMT1, CRB3, IRF3, TTYH3, TFAM, CA12, CLTC, TBC1D2B, TXNDC15, TPI1, GINS1,
ACO1, GLP2R, ARHGDIA, RIC8A, NDRG2, GTF3C2, SLC4A4, HGSNAT, EPHA1, KIAA0753, SLC38A6, CAVIN1, GEN1, EXOC7, CHURC1-FNTB, AKR1D1, MAPK11, AK2, NICN1, LGALS3BP, CPNE2, KNG1, FTCD, SAPCD2, PARP9,
HPSE, BAK1, PRORP, ATP9B, NDUFS5, PID1, SLTM, SLC38A11, ENTREP3, ASPNAT, SNF8, OAS3, SMPD4, ABCF1, MBNL3, POMGNT2, ABAT, FRAS1, SNRPF, SYNM, MAP3K14, ABCA1, GTF2F1, DIDO1, MCAM,
ATP2B3, NCAPD2, YLPM1, IL1R1, RIC1, FRK, SPRTN, HNRNPUL2, VXN, RASL10B, NSDHL, CDK12, ARHGEF39, PPIL2, ASB9, NUP62, ARF3, AGMAT, PSPC1, SNRPD3, SLC16A10, SCARB1, M6PR, OLFML3, HNRNPA3,
TTC31, PIP4K2B, B4GALT1, RNF208, IKBKE, PLEKHB1, H2AX, U2AF2, PHLDB2, CBLN2, OAZ2, CCNP, ELOVL2, NUP188, EDC3, SPC25, PIERCE1, ICMT, ACP5, ITIH2, GSTCD, PURG, ADGRA3, SLC1A3, NCS1,
PPIF, HSPA1A, SLC10A3, SSBP3, KRT15, PEG3, DDA1, SHKBP1, KREMEN1, FAABTP, SLC45A4, PGAP3, BUB1B, CXCL10, SRSF2, PURB, GET3, WDR72, PKIA, GDE1, ATP10D, GLDC, ZDHHC16, DZIP1L, TRIM67,
SERTAD1, DEFA6, DMRTC1B, ACTRT3, SNRPG, NOL12, MED31, EPOP, NUP153, TRABD2A, SUSD1, AKT1S1, CHIC1, CP, PNPO, CACFD1, LLGL1, TYRO3, GJB2, EPHX1, CYB5B, ST14, TUBB6, NSF, TMEM204,
IPO9, POLR2D, LMAN2L, PIK3IP1, TYSND1, FRMD8, NDNF, CHD4, TIPE1, CHORDC1, PLIN3, METTL13, LDLRAP1, ABCB6, WDR73, CEP15, C14orf132, C9orf43, MAP2K3, HELLS, MED6, MRPL40, MSI2, TMEM14A, SDC1,
CNIH2, MAPK14, NCOA7, TNRC6A, LHX1, C1orf116, PTAFR, VANGL1, ABCB11, HSPE1, ST3GAL2, LIMD2, TMPO, IGF2BP3, NUSAP1, SAMD10, CDCA3, VAC14, RCC2, TLCD3A, LRG1, EMC1, FOCAD, TSACC, SCAMP4,
ITGA2, CYB5D1, POLR3H, LOXL4, YARS2, PRLR, LRRC45, TOX4, PCSK6, PIK3R2, OIT3, DNAJB6, RPL39L, ABHD14A-ACY1, SLC43A3, PLPPR4, SIPA1L3, PODXL2, DOCK8, NOC2L, SLC35B4, TXLNA, AKT1, ZNF207, TRIM32,
FANCI, MED22, DHCR24, FAM222A, HS6ST2, TXNIP, NOVA1, RAB7A, TBCD, CENPE, MCM5, CLN6, GALNT2, PCGF3, PRMT6, TNPO2, GGA2, PCDHB9, CHID1, MMP15, ZSWIM3, TENT5A, UBE2S, ADH7, TRIM3,
TSLIG3A, HOXA6, CX3CL1, MAST4, SLC38A10, PODXL, CHST10, IGFBP3, HNRNPD, SEMA3F, CTSA, RIOX1, CHST7, NOL6, ST3GAL5, SCARA3, PIK3R3, CEP128, G3BP2, PABIR2, AMPD2, NCLN, FZD1, CD36, PKHD1,
SOAT2, VWA1, RAVER2, MANSC1
